LJP008 PC3 24H-I-BET151-10
Homo sapiens, Enrichr library LINCS L1000 Chem Pert

Set type: genes differentially expressed after treatment with a drug or compound
Resource: https://clue.io/

Up-regulated or higher (142):
AAMDC, ACKR3, AKR7A2, ALDOA, ALDOC, ANXA3, AREG, ASMTL, ATF3, ATP8A1, BAMBI, BANK1, BPGM, BTG1, CACNA2D2, CALCA, CAV2, CCDC85B, CCDC92, CCN2, CD24, CD81, CDKN1A, CDKN1C, CEMIP2,
CIRBP, CLDN3, COL4A3, COX7A1, CREG1, CYFIP2, DAPK1, DDX17, DNAJC6, DRAP1, DUSP10, DUSP14, DUSP5, DUSP6, EFNB2, ENPP1, ENPP4, FADS3, FBXL12, FOLR1, FOSB, GAB2, GDF15, GDI1, GET1,
GLO1, GREM1, GRN, H1-2, H2AC25, H2AC6, H2BC12, H2BC12L, H2BC21, H2BC4, H2BC5, H2BC6, H2BC7, H2BC9, H3C10, H4C8, HEPH, HIP1R, HPCAL1, IDUA, IFI27, IFI6, JUND, KLF4, KLF6,
KLHL24, MACF1, MAGEA3, MAGEB2, MAPRE2, MARCKSL1, MCAM, METRN, MMP1, MMP12, MMP3, MX1, NEBL, NEFH, NEU1, NR4A1, NR4A3, OLFM1, PAPSS1, PBX3, PCDH17, PCDH9, PDLIM5, PEG10, PELI2,
PLCB4, PNKP, POLG2, PPM1H, PRKAR2B, PSAP, QPCT, RETREG1, RGS2, RHOB, RRAGC, RSRP1, SAT1, SECISBP2L, SEPTIN10, SERPINB1, SF1, SGK1, SIK1, SLC16A6, SLC19A2, SLC25A4, SLC25A6, SNN, SPATA2L,
STAT1, STX12, STXBP1, TAF10, TFF3, TM7SF2, TPD52L1, TPPP3, TSC22D2, TSPAN7, TUBA1A, TUFT1, VCL, WASHC4, WDTC1, ZBTB18, ZFP36

Down-regulated or lower (151):
HOPX, AQP1, PACSIN3, RBPMS, SFRP1, TNFRSF1A, APOBEC3B, TF, LOXL1, THBS2, NUP62, CA12, NMI, ARHGDIB, MELK, HOXB2, CDK1, BCHE, C3, HSPB1, TRIM14, GATM, COL4A2, TPSAB1, CTSB,
SLC1A3, IGLL3P, IFI16, TYRP1, HOXA5, HSD17B2, RDX, SHB, LRRC17, DPYSL3, FCGBP, NDC80, TCF3, VSIG4, GGH, TPX2, PLK1, POLE2, INAVA, ESR1, HELLS, TPSB2, NIBAN1, SMAD3, FCGR1BP,
DLGAP5, MAPK13, ADAM12, KIF14, TPBG, LSM5, DHRS3, ALDH3A1, NT5E, MCM3, RAD51, VAMP8, PLOD2, PPARG, COL6A2, C1R, TNS3, LPAR1, PCLAF, ACOX2, SMC2, IL1B, S100A2, S100A4, VGLL4,
POSTN, TM4SF1, EEF1AKMT3, RAD51AP1, CXCL14, ANP32E, ZHX2, MDK, APOC2, C1S, GGCT, IFRD2, ABLIM1, JADE2, LMNB1, IKBKE, ANP32A, TMEM97, AQP3, ANO1, ANXA1, ECT2, SUV39H1, XIST, FGFBP1,
MGST2, SORL1, VCAN, LMO4, CRYBG1, CDK4, MMP14, RAB25, FST, PLTP, TSPAN4, ASPM, IGL, SERPINA3, PSME2, IGLV2-23, APOB, HLF, SORBS3, JCHAIN, FBLN1, ALOX5AP, GYPC, MCM6, SPARC,
NRP1, PDLIM1, TOP2A, SHCBP1, GINS1, ITM2A, SLC2A10, HPGD, IGLJ3, COL4A5, HMGA2, RAD23B, CDCA3, KIF11, F13A1, STMN1, CTSH, KIF23, CEP55, CCND2, ALDH1A3, CLEC2B, IGHM, AURKA, SEPTIN9,
HMMR
